# Neratinib (maleate)_Hs 766T

Organism: Homo sapiens
Source: Harmonizome dataset Tahoe Therapeutics Tahoe 100M Perturbation Atlas
Set type: drug perturbation
Association: gene-drug perturbation associations by differential expression of gene following drug perturbation
Measurement: gene expression by RNA-seq

Neratinib (maleate) perturbation in Hs 766T cell line (Tahoe Therapeutics)

Increased expression (100):
AHNAK, FLNB, PALM2AKAP2, SCD, MYH9, ASPH, PLEC, MSN, TGM2, LMO7, TRIO, EZR, MYOF, PDE4D, MEF2A, BCAR3, MACF1, RAI14, SLC35F3, TPM3, PRELID2, RABGAP1L, APP, ATP2B4, DOK5,
AHNAK2, KCNK1, EMP1, TXNRD1, CD55, RASAL2, PGK1, MXRA5, NCOR2, OSMR, SAMD9, AKAP13, ARHGAP21, KCNMA1, MCL1, DPYSL2, AOPEP, AGAP1, CEP250, IQGAP1, RAD51B, SLK, ITGA3, ECE1, DLGAP4,
PRSS23, ANO1, IFIT2, CDC42BPA, LRRC8C, HNRNPU, LAMA5, WARS1, IFIT3, SPTAN1, B4GALT5, DST, DDX17, IMMP2L, NAMPT, CAPN2, IFI44L, SLC5A3, PCBP2, ITGA2, TAC4, ST3GAL6, PDLIM5, KTN1, PTK2,
GRB10, PODXL, AFAP1, ZMIZ1, KMT2C, HSP90AB1, CDK6, AMOTL1, ARHGAP29, TXNIP, MEGF6, ACTN4, CD9, ASAP2, PPP1R15A, GNPDA1, MPRIP, SLC7A11, DPYD, KMT2E, N4BP2L2, CELSR1, EHBP1L1, PTPN14, TPM4

Decreased expression (100):
MT2A, B2M, TPT1, GAPDH, HSPA5, HLA-B, PTMA, RPL11, TMSB10, HSP90B1, HM13, RPS8, RPS3, PHLDB2, INTS6, RPS21, RPS24, CLU, RPS13, MDM2, RPL23, RPL9, S100A9, TIMP3, HMGA2,
FTL, RPS25, NDRG1, ABTB2, RPS27A, TBC1D8, FKBP5, RPL37A, COG6, HNRNPH1, RPL35A, RPS19, FNDC3B, TMSB4X, WSB1, S100A2, RPL26, IFITM3, SQLE, SEC31A, EIF2S3, RPS12, RPLP2, RPL31, MT1X,
PSMA7, SP100, FSCN1, SH3BGRL3, UBE2B, CTNND1, POMP, RPS29, RPL35, UQCRB, RPL32, IRS2, RPL12, RPS11, ZCCHC7, PLTP, RPL37, RPL34, RPL27A, GOLGA4, SRP54, ARL6IP1, IFITM1, PMM2, RPS17,
SPINK5, SPAG9, EPS8, RPS23, HLA-A, TRA2A, RAB1A, TMEM263, NFAT5, VDAC1, RPL7, RPL19, SLC25A5, GUK1, TMBIM1, RPL5, MT1E, MORF4L2, BIRC3, VCL, RPL36, RPL7A, ZNF217, RPL17-C18orf32, RPL30
